Set: PCDH8
Species: Homo sapiens
Database: Harmonizome dataset CM4AI KOLF21J CRISPRi Gene Perturbation Atlas
Description: protocadherin 8. This gene belongs to the protocadherin gene family, a subfamily of the cadherin superfamily. The gene encodes an integral membrane protein that is thought to function in cell adhesion in a CNS-specific manner. Unlike classical cadherins, which are generally encoded by 15-17 exons, this gene includes only 3 exons. Notable is the large first exon encoding the extracellular region, including 6 cadherin domains and a transmembrane region. Alternative splicing yields isoforms with unique cytoplasmic tails. [provided by RefSeq, Jul 2008] (NCBI Entrez Gene Database, 5100)
Set type: gene perturbation
Association: gene-gene perturbation associations by differential expression of gene A following perturbation of gene B
Measurement: gene expression by RNA-seq

Increased expression (281):
NTRK1, TM4SF1, ABHD16B, PNMA5, PEAR1, DRICH1, CACNA1F, OLIG2, SSTR4, ASPA, RFPL3, ADGB, NRROS, PCDHB4, MAGEA2, NDRG1, CFHR4, ABCC2, NAPSA, CHADL, CDH5, CDH9, FAM180A, AKR7L, IL22RA2,
SPINK7, TMEM176B, CACNG1, TNS4, ZNF324B, EVPL, PRDM1, TDO2, GAD1, NWD1, SPAG8, NR4A3, NPB, NPR3, ANXA2R, WFDC13, KRTAP13-4, NMUR2, TPPP, PRSS36, MEIKIN, KIF22, RIMBP3C, LONRF2, NPIPA8,
NAA11, FAM216B, MYO16, LGALS9, GALR3, CSNK2A3, GALP, LOC107986837, HAO2, MYH6, VN1R1, SPEM1, ASB11, MLN, TMPRSS5, ADRB1, MIOX, RAB36, SPATA25, GCSAM, ELFN1, MISP3, SLC67A1, H3-7, MUCL3,
TMEM225B, FNDC11, MPIG6B, JAML, CCDC198, PLAAT4, DEPP1, ALPG, ANGPTL8, KHDC1L, REP15, COX8C, SCRT1, CXCL14, OR2AT4, LTBP2, TFPI, PCDHB10, PTPRC, ISM2, ERAS, TBX20, P2RY6, LTC4S, SLC45A2,
MIA, NPIPB7, NOXA1, ARHGAP15, SAMD15, ALG10B, RBM44, MS4A13, EXOC3L4, GJD2, SLC12A3, FAM186A, C1QL4, MS4A6E, GHRH, MAEL, TIGD3, KLHL41, KAZALD1, GOLGA6C, NPFFR1, CLEC4C, CD248, CYS1, FIBIN,
CAGE1, CLRN2, CLRN1, ATP10B, PRAM1, TBC1D26, ANKRD62, TSPAN32, CRYBB3, GFI1B, KCNK3, ARHGAP20, CH25H, AQP6, IFNL4, KCNN4, VWA7, OTOP3, NYX, HLA-G, SERPINB8, PPP1R13B, BOK, CCDC78, DRC1,
VMO1, GOLGA8J, PLA2G12B, PDCD1LG2, C7orf33, SEC14L3, CCDC73, PATE4, PLA1A, TTC16, LRRC26, IL9R, OCM, RBM24, TPPP2, CCDC170, TEX35, OR2H2, IL17B, SDSL, POPDC2, SNTN, RTN4RL1, KCNH3, GPBAR1,
FGF10, SYTL3, CLCNKA, PF4V1, PIAS1, ALLC, PTPN7, ANGPTL7, CCDC166, KCNK16, IL33, DNAH1, VWC2L, PATE1, PSORS1C1, POTEF, ICAM5, ASCL3, ISX, NUTM2B, IRX4, FAM24B, LAMB1, TIPIN, ASF1B,
MAML3, TMCC1, TGFBR2, P3H4, COL4A4, RAB5A, SMC4, TBC1D5, PJA1, ABHD17C, SHISA4, ACRBP, LAG3, IKZF5, ALPK3, PSEN1, ARHGAP32, DND1, DUSP10, HEY1, ITM2A, PITRM1, NFE2L3, POLQ, FAXC,
UTF1, TAF12, PWP2, GPC6, WDTC1, ABLIM1, FAAH2, ETNK1, USP2, TSPAN5, HAUS1, LIN28B, PSMB8, HOOK1, IQGAP1, C9orf85, KIF2C, RGMB, SLC6A11, NSUN4, INO80B, SYN1, GOLGA4, FCHSD2, LUC7L2,
ZNF343, ASB2, TP73, AKAP12, CD72, ARMCX1, CCDC125, POR, TSEN54, BMP8B, FNDC8, CRYGS, RAB10, SPDYE17, MTNAP1, TP53INP2, OR1F1, EPHA3, MAPK8IP2, C1orf87, PCDHGA5, FASTK, CPXM1, HFE, TTYH1,
NRSN2, DMXL1, NAP1L3, ZNF326, SALL1, ZMAT3

Decreased expression (142):
HRH3, KCTD8, EGFLAM, SACK1E, TRIM9, SET, C20orf203, SEPTIN5, PRSS27, POU5F1, AKAP14, FOSB, UPK3B, ELF4, TMEM150B, CASS4, MYBPHL, ERICH6, FOXP2, BMP8A, RERGL, IFI6, MROH6, PODN, B3GNT9,
LCN10, WNK4, MNX1, CA7, C11orf87, GPR22, HIPK4, AQP4, DPRX, C11orf42, CALY, RELN, MLIP, LRRC3, SHROOM1, SV2B, PCP4L1, UPK1B, STAR, SMPDL3A, SAMD11, SLC49A3, CLIP4, PCDHA5, RHOXF2,
TRHR, HRK, TALDO1, USP44, MMP23B, ABCB5, GPN3, NPR1, KCNJ11, SEZ6, GRM1, FAU, TIE1, H2AC13, SGK2, RIBC1, IDO1, NKAP, ABCC5, CBX1, ADAMTS14, DPP10, NR2F6, HDAC11, GCDH,
SLC25A18, PPARG, SRPK2, HTR1F, JOSD1, MARK1, SLC7A10, RPS10, KLHL34, AK8, KCTD11, THYN1, LRP1, AKIRIN1, PTMA, CRYBB1, FTL, C1QTNF4, CBLC, MAPK1, NAT1, SPATA33, ZNF675, MRPL1, CORO7,
MRPL12, EIF5A, OXSR1, MAP3K12, ZFP28, NCS1, HSP90AB1, TMEM92, CNOT9, SNRNP200, SYF2, CDC42BPA, FBXL4, SSTR2, EEF2, RPLP1, GRWD1, DDX56, TMTC2, CEP164, C14orf132, RPS4X, SPATA2, DMRTA1, AKT3,
FOXO1, GLI2, EFHD2, MBD3, PIH1D1, RPL5, AIF1L, ZNF20, RORB, CFAP69, POGK, ZNF821, DHX33, SVIP, PYGO2, COQ10A, MOSPD2
